Organism: Homo sapiens
Source: Enrichr library LINCS L1000 Chem Pert
Set type: genes differentially expressed after treatment with a drug or compound
Resource: https://clue.io/

Up-regulated or higher (119):
AASS, ABI2, ACSF2, ADCYAP1, ADH5, ADRA2A, ALDH3A1, ANKRA2, AP1M2, APOOL, AQP1, ARHGEF3, ARID5B, ARPC2, ASAP3, ASB6, ASIC2, ATG10, ATP11A, ATP2B4, ATP2C1, BCLAF1, BCR, BLVRB, BMP7,
C5, CA4, CAPG, CAPZA2, CARMIL1, CASP1, CBX3, CCDC106, CCHCR1, CCL25, CCL5, CCND1, CCR9, CDC20, CDC40, CDHR1, CEP76, CEP85, CFH, CH25H, CHMP1B, CHRNA9, CLDN7, CNPY2, COL1A1,
CPD, CREB1, CROCC, CST8, DDX28, DHRS7, DICER1, DKK3, DNAI2, DPM2, DSG2, EHMT1, EIF3M, EIF4E, EML4, ENDOU, ERLIN1, ESR1, FAIM, FAM149B1, FERRY3, FZR1, GABRB3, GINS4, GTF3C2,
HAVCR1, HDAC6, HEBP1, HERC6, HLF, HLTF, HNF4G, HNRNPH2, HSD17B11, HTR5A, IKBKB, IL15, JPT2, KCNQ2, KIF5C, LAP3, LARP1, LOXL3, MVB12B, NUSAP1, PAX4, PLCE1, PMM2, PPARG, PPP1CA,
PRAMEF11, PRKAG2, PRKAR1B, PTK2B, RAP1GAP, REEP5, RNMT, SH3BP5, SLC14A2, SLC5A6, SPAG7, SYK, SYNGR3, TBC1D9B, TP53, UGCG, UTP14A, YJU2, ZNF451

Down-regulated or lower (46):
ADAM17, ADGRB3, ADK, AFF1, AGER, AGGF1, AGPAT4, AKAP17A, AMOT, ART3, BCLAF1, C2, C6orf62, CAPRIN2, CCDC25, CCL27, CD68, CDC27, CDH2, CDK10, CFLAR, COPB2, CRISP3, CRYZ, CTSS,
CTSZ, CTTN, DCAF16, DDB2, DLK2, DNAJC16, EPB41L1, EVA1B, FZD9, GABBR1, HADHA, ICAM3, IFT74, IL1B, ISL1, LHFPL6, LRRC41, NR4A3, PFKL, PPP2R5D, RERGL

Gene set: CPC006 HEPG2 6H-phorbol-12-myristate-13-acetate (pma)-10.0
